Gene set: CPC015 HT29 6H-bibx 1382 dihydrochloride-10.0
Species: Homo sapiens
Database: Enrichr library LINCS L1000 Chem Pert
Set type: genes differentially expressed after treatment with a drug or compound
Resource: https://clue.io/

Up-regulated or higher (52):
- ABCC3 (ATP binding cassette subfamily C member 3)
- ACO2 (aconitase 2)
- ADAM10 (ADAM metallopeptidase domain 10)
- ADCY9 (adenylate cyclase 9)
- ADH5 (alcohol dehydrogenase 5 (class III), chi polypeptide)
- AGPAT5 (1-acylglycerol-3-phosphate O-acyltransferase 5)
- ANXA2P1 (annexin A2 pseudogene 1)
- ARHGAP11A (Rho GTPase activating protein 11A)
- ARHGAP28 (Rho GTPase activating protein 28)
- ASRGL1 (asparaginase and isoaspartyl peptidase 1)
- BATF (basic leucine zipper ATF-like transcription factor)
- BLOC1S1 (biogenesis of lysosomal organelles complex 1 subunit 1)
- CA12 (carbonic anhydrase 12)
- CACYBP (calcyclin binding protein)
- CBFA2T2 (CBFA2/RUNX1 partner transcriptional co-repressor 2)
- CCDC91 (coiled-coil domain containing 91)
- CD40 (CD40 molecule)
- CDC14A (cell division cycle 14A)
- CDH4 (cadherin 4)
- CHRDL1 (chordin like 1)
- CLPX (caseinolytic mitochondrial matrix peptidase chaperone subunit X)
- CNOT8 (CCR4-NOT transcription complex subunit 8)
- CRYZ (crystallin zeta)
- DGCR6L (DiGeorge syndrome critical region gene 6 like)
- DNAJC6 (DnaJ heat shock protein family (Hsp40) member C6)
- DSG2 (desmoglein 2)
- DUSP7 (dual specificity phosphatase 7)
- EI24 (EI24 autophagy associated transmembrane protein)
- FAM184A (family with sequence similarity 184 member A)
- FN1 (fibronectin 1)
- FRZB (frizzled related protein)
- GNL3L (G protein nucleolar 3 like)
- GPER1 (G protein-coupled estrogen receptor 1)
- HESX1 (HESX homeobox 1)
- HUS1 (HUS1 checkpoint clamp component)
- IL12A (interleukin 12A)
- ITGA2 (integrin subunit alpha 2)
- KLHDC8A (kelch domain containing 8A)
- NAXD (NAD(P)HX dehydratase)
- NOTCH1 (notch receptor 1)
- OXA1L (OXA1L mitochondrial inner membrane insertase)
- P4HA2 (prolyl 4-hydroxylase subunit alpha 2)
- PTGDR (prostaglandin D2 receptor)
- RECK (reversion inducing cysteine rich protein with kazal motifs)
- SNCA (synuclein alpha)
- STX1A (syntaxin 1A)
- TAPBPL (TAP binding protein like)
- TAX1BP1 (Tax1 binding protein 1)
- ZNF787 (zinc finger protein 787)
- ZNF79 (zinc finger protein 79)
- ZNHIT3 (zinc finger HIT-type containing 3)
- ZNHIT6 (zinc finger HIT-type containing 6)

Down-regulated or lower (48):
FKBP4, BRD4, COBLL1, EED, LOX, ATP5MJ, CARMIL1, IFT74, CDC14B, LOC644450, FAM149B1, CAPN10, AQP1, ALOX5AP, HNRNPAB, AURKA, TNIP1, ASAP2, DDIT4, CEP290, CACNA1A, DPP6, CACNA1I, TCERG1, NFIB,
NRIP1, GDI2, ALDH3A2, MPZL1, APEH, AKR1B1, CD163, LPGAT1, CLDN7, KCNMA1, GNA11, AIP, SMNDC1, SH3BP5, NR0B2, MRPL19, ATP2C1, MBNL1, GP2, ATP2B1, FAM153A, NOS3, UBR5
